Organism: Homo sapiens
Source: Enrichr library LINCS L1000 Chem Pert
Set type: genes differentially expressed after treatment with a drug or compound
Resource: https://clue.io/

Up-regulated or higher (132):
- ABAT (4-aminobutyrate aminotransferase)
- ABCC5 (ATP binding cassette subfamily C member 5)
- ACBD3 (acyl-CoA binding domain containing 3)
- ACTA2 (actin alpha 2, smooth muscle)
- AKAP17A (A-kinase anchoring protein 17A)
- AKAP8L (A-kinase anchoring protein 8 like)
- ALDH1A2 (aldehyde dehydrogenase 1 family member A2)
- ALDOC (aldolase, fructose-bisphosphate C)
- AMIGO2 (adhesion molecule with Ig like domain 2)
- ANKRD11 (ankyrin repeat domain 11)
- ANXA5 (annexin A5)
- APMAP (adipocyte plasma membrane associated protein)
- ARHGAP29 (Rho GTPase activating protein 29)
- ARHGEF10 (Rho guanine nucleotide exchange factor 10)
- ASMTL (acetylserotonin O-methyltransferase like)
- ATP1B1 (ATPase Na+/K+ transporting subunit beta 1)
- BASP1 (brain abundant membrane attached signal protein 1)
- BNIP3L (BCL2 interacting protein 3 like)
- BRD2 (bromodomain containing 2)
- BTG1 (BTG anti-proliferation factor 1)
- CAP1 (cyclase associated actin cytoskeleton regulatory protein 1)
- CAV1 (caveolin 1)
- CAV2 (caveolin 2)
- CCDC92 (coiled-coil domain containing 92)
- CCN2 (cellular communication network factor 2)
- CDH11 (cadherin 11)
- CDKN1C (cyclin dependent kinase inhibitor 1C)
- CEMIP2 (cell migration inducing hyaluronidase 2)
- CHST12 (carbohydrate sulfotransferase 12)
- CHSY1 (chondroitin sulfate synthase 1)
- CLIC3 (CLIC family member 3)
- COL3A1 (collagen type III alpha 1 chain)
- CPB1 (carboxypeptidase B1)
- CTR9 (CTR9 component of Paf1/RNA polymerase II complex)
- CTSL (cathepsin L)
- CYBA (cytochrome b-245 alpha chain)
- CYFIP2 (cytoplasmic FMR1 interacting protein 2)
- CYP1B1 (cytochrome P450 family 1 subfamily B member 1)
- DDX3Y (DEAD-box helicase 3 Y-linked)
- DMTF1 (cyclin D binding myb like transcription factor 1)
- DPYSL2 (dihydropyrimidinase like 2)
- DSG2 (desmoglein 2)
- DZIP3 (DAZ interacting zinc finger protein 3)
- EAF2 (ELL associated factor 2)
- EIF1AY (eukaryotic translation initiation factor 1A Y-linked)
- ENAH (ENAH actin regulator)
- EZR (ezrin)
- FABP4 (fatty acid binding protein 4)
- FGFR2 (fibroblast growth factor receptor 2)
- FKBP1B (FKBP prolyl isomerase 1B)
- FN1 (fibronectin 1)
- FUCA1 (alpha-L-fucosidase 1)
- GALC (galactosylceramidase)
- GATA3 (GATA binding protein 3)
- GATA6 (GATA binding protein 6)
- GLG1 (golgi glycoprotein 1)
- GLRX (glutaredoxin)
- GM2A (ganglioside GM2 activator)
- GRN (granulin precursor)
- GSTM3 (glutathione S-transferase mu 3)
- H2AC6 (H2A clustered histone 6)
- H2BC12L (H2B clustered histone 12 like)
- H2BC21 (H2B clustered histone 21)
- HEPH (hephaestin)
- HES1 (hes family bHLH transcription factor 1)
- HLA-DQA1 (major histocompatibility complex, class II, DQ alpha 1)
- IFI27 (interferon alpha inducible protein 27)
- IFI6 (interferon alpha inducible protein 6)
- INSR (insulin receptor)
- ISG15 (ISG15 ubiquitin like modifier)
- ITGB5 (integrin subunit beta 5)
- JPT1 (Jupiter microtubule associated homolog 1)
- KDM5D (lysine demethylase 5D)
- KIF2C (kinesin family member 2C)
- KLC1 (kinesin light chain 1)
- KTN1 (kinectin 1)
- LGMN (legumain)
- LRP4 (LDL receptor related protein 4)
- LYZ (lysozyme)
- MAF (MAF bZIP transcription factor)
- MAPKAPK2 (MAPK activated protein kinase 2)
- MARCKSL1 (MARCKS like 1)
- MBNL2 (muscleblind like splicing regulator 2)
- ME1 (malic enzyme 1)
- MFAP5 (microfibril associated protein 5)
- NEBL (nebulette)
- NEU1 (neuraminidase 1)
- OLFM4 (olfactomedin 4)
- PALLD (palladin, cytoskeletal associated protein)
- PHACTR2 (phosphatase and actin regulator 2)
- PIP5K1B (phosphatidylinositol-4-phosphate 5-kinase type 1 beta)
- PLCG2 (phospholipase C gamma 2)
- PLIN2 (perilipin 2)
- PNMA1 (PNMA family member 1)
- PRRC2C (proline rich coiled-coil 2C)
- PTCH1 (patched 1)
- QSOX1 (quiescin sulfhydryl oxidase 1)
- RAP2A (RAP2A, member of RAS oncogene family)
- RAPGEF2 (Rap guanine nucleotide exchange factor 2)
- RARRES1 (retinoic acid receptor responder 1)
- RASA1 (RAS p21 protein activator 1)
- RNF114 (ring finger protein 114)
- RPS4Y1 (ribosomal protein S4 Y-linked 1)
- RYBP (RING1 and YY1 binding protein)
- S100P (S100 calcium binding protein P)
- SAT1 (spermidine/spermine N1-acetyltransferase 1)
- SCPEP1 (serine carboxypeptidase 1)
- SELENOP (selenoprotein P)
- SERPINE2 (serpin family E member 2)
- SH3BGRL (SH3 domain binding glutamate rich protein like)
- SIDT2 (SID1 transmembrane family member 2)
- SLC12A2 (solute carrier family 12 member 2)
- SMAD3 (SMAD family member 3)
- SNX2 (sorting nexin 2)
- SPTBN1 (spectrin beta, non-erythrocytic 1)
- SRGN (serglycin)
- STAT1 (signal transducer and activator of transcription 1)
- STOM (stomatin)
- STXBP1 (syntaxin binding protein 1)
- TENT5A (terminal nucleotidyltransferase 5A)
- TGFBR3 (transforming growth factor beta receptor 3)
- TIMP1 (TIMP metallopeptidase inhibitor 1)
- TOMM34 (translocase of outer mitochondrial membrane 34)
- TSPAN12 (tetraspanin 12)
- TSPAN3 (tetraspanin 3)
- TUFT1 (tuftelin 1)
- UCP2 (uncoupling protein 2)
- VCL (vinculin)
- VIM (vimentin)
- WASHC4 (WASH complex subunit 4)
- YPEL5 (yippee like 5)
- YWHAB (tyrosine 3-monooxygenase/tryptophan 5-monooxygenase activation protein beta)

Down-regulated or lower (153):
MAL, TLR2, IRS2, PPIF, MXRA5, HOXC10, BCL2, FABP7, TGFB3, CALM3, MUC4, TOP2A, TFPI2, FMOD, SNX10, UBE2C, BTG3, IL1RAP, MTHFD1, RAB13, CFB, MUC16, ICAM3, MREG, HEY1,
NPM3, SUV39H1, GUCY1A1, CHEK2, NDFIP1, GRWD1, CASP1, PDLIM4, C1R, DDR1, AURKB, APP, HOXB2, GALNT6, SLC2A4RG, S100A2, HOXC4, POLE3, DEFB1, SIRPA, SORBS3, GUCY1B1, SORL1, NR1H2, GINS1,
HPGD, SERPINB3, SCGB2A2, INPP4B, TRIP13, SCGB2A1, SLC1A3, CDK1, NIBAN1, SORD, CAPN1, ASPM, S100A14, YWHAE, SPDEF, IER3, ZNF512B, CCNA2, SERPINA1, GPM6B, SFN, ALDH3B2, MAST4, CXCL8, NMU,
BPHL, MDK, XBP1, ANPEP, TLE2, MUC1, NR4A2, ELOVL6, TPBG, MSLN, PARP2, NRIP1, ST6GALNAC2, PCLAF, MCM6, C6orf62, APOBEC3B, KRT5, CSTA, ALDH5A1, NEMP1, ADCY1, VCAN, CXCL14, LOC100505650,
KIF11, ESR1, CA2, TRIP6, SMAD1, CDCA4, PRSS23, UGT2B28, RFC3, KRT18, TNFSF10, LOX, HNRNPH3, C3, SLC4A4, SCGB1D2, SLC27A2, KIF14, EYA2, SPON1, CDC45, PYCR1, MAFF, DSCC1, DEK,
TPM4, SLC39A8, PDGFC, BDH1, JADE2, GLUL, LEF1, TNFAIP6, CRYAB, PLEKHJ1, KRT17, RAB25, PLK1, IFRD2, TACSTD2, MAPKAPK3, NETO2, WFDC2, HOMER3, IL27RA, SERPINB13, XIST, TNC, NREP, TFAP2A,
PDLIM1, SOD2, SLC27A3

Gene set: LJP008 MCF7 24H-I-BET151-10
